ZFX KO MOUSE GSE7069 CREEDSID GENE 177 UP
Mus musculus (genes given as human orthologs), ChEA3 benchmark signatures

Content: genes that go up after a single transcription factor is knocked out, knocked down or overexpressed (GEO study)

Genes (332):
ABHD4, ABRACL, ACOT9, ACTA1, ACTA2, ACTB, ACTC1, ACTG1, ACTN1, ACTR3, ADAM10, ADAM19, ADAM9, ADAMTS1, ADAMTS4, ADGRA2, AHNAK, AJUBA, AKR1A1, AMOTL2, ANKRD1, ANXA1, ANXA2, ANXA3, ANXA5,
AP3S1, APLP2, APP, ARF1, ARF4, ARL4C, ARL6IP5, ARPC1B, ARPC2, ARPC3, ASAH1, ATP10D, ATP6V1A, AXL, B2M, BAG2, BASP1, BEX1, BEX3, BGN, BMP4, BTG1, CALD1, CALM1, CALM2,
CALU, CAP1, CAPN2, CAPZA2, CAT, CAV1, CCN1, CCN2, CCN4, CCND2, CCNG1, CD24, CDC42, CDH11, CDH2, CDKN1A, CDKN1C, CHSY1, CITED2, CKAP4, CKB, CLCN5, CLDN12, CLIC1, CLPTM1L,
CLTC, CNN1, CNN2, CNN3, COL11A1, COL1A1, COL1A2, COL3A1, COL4A1, COL4A2, COL4A5, COL5A1, COL5A2, COPB2, CPE, CRYAB, CSDE1, CSRP1, CST3, CTSD, CTSL, CYP1B1, DBN1, DDB1, DDX3X,
DPYSL2, DPYSL3, DSP, DSTN, DUSP1, DUSP4, ECM1, EIF3F, EMP1, ERRFI1, F2R, FABP5, FAT1, FBN2, FERMT2, FHL1, FILIP1L, FKBP10, FKBP1A, FKBP9, FLNA, FLNB, FLNC, FLRT2, FN1,
FNBP1L, FNDC3B, FRMD6, FSCN1, FSTL1, FYRD1, GABARAP, GADD45G, GAP43, GDI2, GJA1, GLIPR2, GNAI3, GPC4, GPX8, GRB10, GRN, GSN, GSTO1, HACD1, HBEGF, HEXA, HMGA2, HMGB3, HMGN3,
ID3, IDH1, IER3, IGF2BP2, IGFBP4, IGFBP5, ILK, IRS1, ITGA7, ITGAV, ITGB1, ITM2B, ITM2C, JPT1, KCTD10, KRT18, KRT8, LAMB1, LAMP1, LAMP2, LAPTM4A, LAPTM4B, LGALS1, LHFPL6, LITAF,
LOX, LOXL2, LPAR6, LPP, LRIG3, MAGT1, MARCKS, MARCKSL1, MCAM, MCTS1, MDH2, MEST, MFGE8, MFSD1, MIR22HG, MMD, MMP14, MMP2, MORF4L2, MSN, MT1A, MT2A, MTCH1, MXRA8, MYADM,
MYH10, MYH9, MYL12A, MYL6, MYL9, NID1, NNAT, NOCT, NPC2, NPTN, NREP, NRP1, NSFL1C, NUAK1, OAT, P4HB, PALLD, PBXIP1, PDGFC, PDIA3, PFN1, PGAM1, PHLDA1, PHLDB2, PICALM,
PIP4P2, PITX2, PKDCC, PLAUR, PLEKHG2, PLIN2, PLK2, PLOD2, PLOD3, PLS3, PMP22, POSTN, PPIC, PRNP, PRSS23, PSAP, PSMC2, PSMD8, PTGS2, PTPN12, PXDN, RAP1B, RARS1, RBBP7, RBMS1,
RCN1, RCN2, RHEB, RHOB, RHOQ, RNASE4, RND3, RPL39, RPN1, RRAS2, RTN4, S100A10, S100A11, S100A6, SAT1, SDCBP, SELENOK, SEMA3C, SEPTIN11, SEPTIN2, SEPTIN7, SERINC1, SERPINE1, SERPINE2, SERPINH1,
SGK1, SH3BGRL, SHISA5, SLC25A24, SLC25A4, SNX24, SNX7, SOX11, SPARC, SPTAN1, STMN2, TAGLN, TAX1BP3, TCEAL8, TCEAL9, TCN2, TES, TGFB1I1, TGFB2, TGFBI, THBS1, TIMP1, TJP1, TMBIM1, TMED2,
TMEM132A, TMSB10, TMSB4X, TMX1, TNC, TNFAIP6, TNFRSF12A, TPM1, TPM2, TPM4, TPP1, TRAPPC6B, TSC22D1, TUBA1A, TUBB2B, TUBB6, UBC, UBE2E3, UNC5B, VAT1, VCL, VDAC2, VDAC3, VGF, VGLL3,
VIM, VMP1, WDR1, WLS, WNK1, WSB1, YWHAB
